DCK
Homo sapiens, Harmonizome dataset LINCS L1000 CMAP CRISPR Knockout Consensus Signatures

deoxycytidine kinase. Deoxycytidine kinase (DCK) is required for the phosphorylation of several deoxyribonucleosides and their nucleoside analogs. Deficiency of DCK is associated with resistance to antiviral and anticancer chemotherapeutic agents. Conversely, increased deoxycytidine kinase activity is associated with increased activation of these compounds to cytotoxic nucleoside triphosphate derivatives. DCK is clinically important because of its relationship to drug resistance and sensitivity. [provided by RefSeq, Jul 2008] (NCBI Entrez Gene Database, 1633)

Link: https://ncbi.nlm.nih.gov/gene/1633
Set type: gene perturbation
Association: gene-gene associations by differential expression of gene A following perturbation of gene B
Measurement: gene expression by L1000 assay

Increased expression (249):
MAP7, CXCL14, LSM5, ASPN, TMEM158, RGS5, JCHAIN, TPSAB1, WDR7, PLK1, FASN, PPP3CA, DDAH1, KANK1, LAMP5, MBL2, SLC39A8, MYH11, MICAL2, AVL9, NRGN, GREM1, GGCT, ADCY1, OLFM4,
SLC29A1, NPEPL1, APOD, NEAT1, GOLM1, SLCO4A1, MAP3K5, TNK2, FNDC3B, PLAAT3, SH3BGRL, H1-2, POU2AF1, PIEZO1, RAPSN, PDLIM3, ADGRF5, FARP1, PLN, NVL, ABCA2, DEGS1, PMP22, INTS1, LRFN4,
PLA2G7, MAOA, LUM, SLC20A1, MMP11, ESRP2, FAM13A, SPON2, NME3, SCARB1, GRINA, IPO13, CDC20, OGDH, PTK2, RAMP1, EML3, PRRC2A, SERPINF1, COL6A2, DKFZP586I1420, TRPM4, EPCAM, GPNMB, CEL,
METRN, RNASE1, TFF3, FBLN2, GRAMD4, VPS13C, ESR1, AGR2, HK2, FAM120A, DNMT1, UGT2B17, PRKACB, EXPH5, PLPP2, ADCY9, MACROD1, SLC4A2, PTP4A3, LGALS1, RBM47, CILP, NEDD4L, PRKCSH, TENT5C,
AMIGO2, PLCL2, PDZRN3, REG3A, CTBP2, RPS4Y1, LYN, HNRNPL, PLEC, LAT2, KIAA0930, USP7, LMNB2, PLAAT4, TLK2, SNRNP70, SLC16A6, PLXND1, DPYSL3, LDOC1, RCAN2, HLA-DQA1, SLC39A6, EPS8, ATP6V0A1,
EXOSC4, TSPAN4, MAN1A2, CD93, PXN, TMEM176B, ZMIZ1, ZDHHC11, TULP4, BGN, INHBA, KLF13, CASP10, RRS1, TGFB1, TDO2, RNH1, ECPAS, ANAPC2, PLXNC1, NT5E, TPD52, TBC1D9, RXRA, PRC1,
COL10A1, EFR3A, TPP2, CDC25B, RANGAP1, REG1A, MCOLN1, ZNF580, CENPT, PTGES2, CNOT3, ZBTB18, SCAMP4, SCGB1D2, MBTPS1, USP32P2, C4BPA, TBCD, LDHB, CCR1, FKBP11, MZB1, IRS2, ZMYM4, ELK3,
TBC1D9B, CD14, JAG2, SDC1, MYBL1, IKZF1, ENAH, TNFRSF17, NSMF, TFF1, SGK1, HOMER3, RUFY3, MMP1, GSE1, PILRB, ACSM3, SKP2, NUTF2, DCAF15, STK25, AEBP1, COMP, ARHGEF1, RAB25,
TGFB1I1, DVL1, PLTP, VTCN1, CD180, SLC6A8, NOTCH2, VARS1, MFAP2, FAM3C, HERPUD1, SREBF2, SLC26A2, KCNS3, GAA, MTUS1, INSR, SUGP2, GOLGA4, MELK, CTSK, CCL19, CCDC47, COL16A1, ATP5F1D,
MTCL1, CRYM, TROAP, MAN2A1, MXRA8, SKIC2, PLIN2, REG1B, GOLGA8H, RPS6KA5, MYO6, LARP4, VGF, PLA2G2A, MUC2, EMP3, SEMA4A, ITIH1, SAFB, ITGB7, SPTBN2, GUCY1A1, SPOCK1, CES3

Decreased expression (250):
MAL, TGFBR2, DHRS2, ID4, S100P, ATF3, BCAT1, CSTA, GPM6B, CXCL8, COG7, TNFAIP3, PUF60, ANXA3, PI3, SSBP2, TMEM100, KRT13, CD69, CCL20, BIRC3, AKR1B10, FHL1, PTGER4, ADGRG2,
FABP7, CCL4, CAV2, DKK1, PTHLH, RGCC, SLPI, PTPRZ1, MATN2, CYP4B1, SLC7A11, UCHL1, ARID4A, ASS1, FABP5, STC2, IFI27, GPC3, ABCG2, KLK8, TOX, PHLDA1, SELE, HOMER1, CHAC1,
LAPTM4B, KRT5, SLC16A4, KYNU, CLU, SEMA3A, GAPDH, AKR1C2, IFI44L, TSPAN31, SYNGR3, SRPX2, MAGED2, PSAT1, BTG3, RAP1B, PTN, EGR2, ROBO1, SERPINB1, TUBB2B, AZIN1, EDNRB, ID3, TM4SF1,
FZD6, HSPA12A, KRT15, PRKD1, DOK5, GNA13, IL15, S100A2, FGF2, LYPD1, POLR2D, MMP10, NTS, DAZAP2, CDH2, DDX11, VAMP5, ITM2A, CSRP3, NEFH, NSG1, S100A7, EXOC5, FOXG1, CEMIP,
CRYAB, ANK2, SPON1, TKTL1, OXTR, PITPNC1, FAM107A, MUC16, GAP43, MYO1C, SGCE, BEX1, NFKBIA, HMGCS1, TFDP2, ASNS, BHLHE41, CLDN10, EIF4EBP1, ADGRL2, YIPF5, TYRP1, LY6D, DEFB1, TRIM16,
CX3CL1, GPR137B, CDKN2C, NCOA4, RAB11FIP1, FGG, NPTX2, DZIP1, SYBU, MUC5AC, MYL12B, LTF, MME, MRPS16, EIF5, TANK, CETN2, SLC16A2, EGR3, TAF9B, CLEC2D, AK4, WNT5A, PEA15, CSRP2,
OSMR, TFPI, ACP6, KRT14, HACD3, CDH6, UST, STON1, COL11A1, SYT11, NPIPB3, AP4S1, PLLP, TMEM267, TRAF1, DDIT3, TNFRSF9, PEG10, PLP1, SLC22A4, COQ10B, TNFSF10, GBP2, DUSP2, CCDC6,
ANXA2P2, GYPC, ABCC3, CCNB1IP1, SELENOP, DCBLD2, CHI3L1, PNMA1, TGFB2, RGS1, COL8A1, GPC4, KPNA4, SPRR3, MEG3, SNHG32, LAMP3, BMAL2, SLC39A9, RELB, PSMB8, CXCL6, ABI2, S100A9, PAQR3,
YPEL5, HSPA8, KDELR3, NMB, TP53TG1, CD40, ASH2L, RAB8B, ALDH3B2, RWDD2A, SNX7, B3GNT2, ELOVL4, UQCRC2, F2RL1, BAALC, TMOD3, EDN1, TUBB2A, DMAC2L, CEP15, WDR1, ADPRM, SCEL, TIMP4,
SOCS2, PITX3, HSPA1A, ICAM3, USP46, CD59, SNX11, MSMO1, PSMB9, MACIR, NRN1, TSPAN8, PRSS21, GBP1, ALOX5, CALB1, PADI2, ARL1, CORO1C, PTPRN2, PRKCQ, FLRT3, BPGM, NPR3, F8
